# Valdecoxib_MIA PaCa-2

Organism: Homo sapiens
Source: Harmonizome dataset Tahoe Therapeutics Tahoe 100M Perturbation Atlas
Set type: drug perturbation
Association: gene-drug perturbation associations by differential expression of gene following drug perturbation
Measurement: gene expression by RNA-seq

Valdecoxib perturbation in MIA PaCa-2 cell line (Tahoe Therapeutics)

Increased expression (100):
- GAPDH (glyceraldehyde-3-phosphate dehydrogenase)
- ERRFI1 (ERBB receptor feedback inhibitor 1)
- GPRC5A (G protein-coupled receptor class C group 5 member A)
- KMT2E (lysine methyltransferase 2E (inactive))
- TXNRD1 (thioredoxin reductase 1)
- MINDY2 (MINDY lysine 48 deubiquitinase 2)
- ADAM17 (ADAM metallopeptidase domain 17)
- TMEM41B (transmembrane protein 41B)
- YWHAG (tyrosine 3-monooxygenase/tryptophan 5-monooxygenase activation protein gamma)
- MKI67 (marker of proliferation Ki-67)
- UAP1 (UDP-N-acetylglucosamine pyrophosphorylase 1)
- TXNIP (thioredoxin interacting protein)
- HSPA9 (heat shock protein family A (Hsp70) member 9)
- FNIP1 (folliculin interacting protein 1)
- SLC4A7 (solute carrier family 4 member 7)
- NUP58 (nucleoporin 58)
- UBC (ubiquitin C)
- BNIP3L (BCL2 interacting protein 3 like)
- RTN4 (reticulon 4)
- ARRDC3 (arrestin domain containing 3)
- PABPC1 (poly(A) binding protein cytoplasmic 1)
- POTEF (POTE ankyrin domain family member F)
- ESYT2 (extended synaptotagmin 2)
- TPM3 (tropomyosin 3)
- MARK3 (microtubule affinity regulating kinase 3)
- EREG (epiregulin)
- HJURP (Holliday junction recognition protein)
- USP34 (ubiquitin specific peptidase 34)
- VIM (vimentin)
- SDK1 (sidekick cell adhesion molecule 1)
- ARHGAP5 (Rho GTPase activating protein 5)
- ATP13A3 (ATPase 13A3)
- TMSB4X (thymosin beta 4 X-linked)
- UPP1 (uridine phosphorylase 1)
- OGA (O-GlcNAcase)
- RPS6KA3 (ribosomal protein S6 kinase A3)
- CENPF (centromere protein F)
- ITGB1 (integrin subunit beta 1)
- INSIG1 (insulin induced gene 1)
- HSPA8 (heat shock protein family A (Hsp70) member 8)
- PLIN2 (perilipin 2)
- IPO7 (importin 7)
- RAI1 (retinoic acid induced 1)
- RRM2 (ribonucleotide reductase regulatory subunit M2)
- CKAP5 (cytoskeleton associated protein 5)
- PLK2 (polo like kinase 2)
- TOP2A (DNA topoisomerase II alpha)
- CAPRIN2 (caprin family member 2)
- DDX41 (DEAD-box helicase 41)
- SPAG9 (sperm associated antigen 9)
- PIAS2 (protein inhibitor of activated STAT 2)
- PDIA6 (protein disulfide isomerase family A member 6)
- YWHAQ (tyrosine 3-monooxygenase/tryptophan 5-monooxygenase activation protein theta)
- PTP4A2 (protein tyrosine phosphatase 4A2)
- GARS1 (glycyl-tRNA synthetase 1)
- PANK3 (pantothenate kinase 3)
- UBE2B (ubiquitin conjugating enzyme E2 B)
- BZW1 (basic leucine zipper and W2 domains 1)
- SMC4 (structural maintenance of chromosomes 4)
- CHD1 (chromodomain helicase DNA binding protein 1)
- RPL3 (ribosomal protein L3)
- MSN (moesin)
- MIS18BP1 (MIS18 binding protein 1)
- FTH1 (ferritin heavy chain 1)
- KCNMA1 (potassium calcium-activated channel subfamily M alpha 1)
- ECT2 (epithelial cell transforming 2)
- GSK3B (glycogen synthase kinase 3 beta)
- TMED5 (transmembrane p24 trafficking protein 5)
- PDE4D (phosphodiesterase 4D)
- ENO2 (enolase 2)
- ATL2 (atlastin GTPase 2)
- ERO1A (endoplasmic reticulum oxidoreductase 1 alpha)
- TM4SF1 (transmembrane 4 L six family member 1)
- RASAL2 (RAS protein activator like 2)
- PHLDA1 (pleckstrin homology like domain family A member 1)
- ZEB1 (zinc finger E-box binding homeobox 1)
- VMP1 (vacuole membrane protein 1)
- NAV2 (neuron navigator 2)
- KIF1B (kinesin family member 1B)
- ACTR2 (actin related protein 2)
- SFPQ (splicing factor proline and glutamine rich)
- PSMD14 (proteasome 26S subunit, non-ATPase 14)
- BARX2 (BARX homeobox 2)
- ANK2 (ankyrin 2)
- JMJD1C (jumonji domain containing 1C)
- PPP2R2A (protein phosphatase 2 regulatory subunit Balpha)
- UACA (uveal autoantigen with coiled-coil domains and ankyrin repeats)
- ABI1 (abl interactor 1)
- ARL8B (ARF like GTPase 8B)
- YEATS2 (YEATS domain containing 2)
- TPX2 (TPX2 microtubule nucleation factor)
- TM9SF3 (transmembrane 9 superfamily member 3)
- MIDEAS (mitotic deacetylase associated SANT domain protein)
- WASL (WASP like actin nucleation promoting factor)
- SUCO (SUN domain containing ossification factor)
- RCOR1 (REST corepressor 1)
- USP24 (ubiquitin specific peptidase 24)
- ANXA5 (annexin A5)
- ECPAS (Ecm29 proteasome adaptor and scaffold)
- GOLGA4 (golgin A4)

Decreased expression (100):
PSD3, TP63, SEMA3A, IMMP2L, CD44, RIGI, DPYD, TMSB10, ZC3HAV1, CFAP299, CADM2, STAT1, DST, EHBP1, RNF213, ZDHHC14, IFIT2, RAD51B, SP100, PARP14, DLG1, TANC2, SRGAP1, SEMA3C, IFIH1,
EXOC4, DDX60L, DNER, LPP, PTK2, RUNX1, SMYD3, FTL, ANKRD11, RASSF8, PMP22, WARS1, PTPRF, RPL35A, HDLBP, AHNAK, RAD50, GLG1, CMIP, PLSCR1, TNS3, IFIT3, ENO1, PDE10A, RAB7A,
SPATS2L, APP, ZNFX1, HLA-B, EGFR, RPS8, CDK6, EPHA4, PTMA, GNAS, ANKRD12, BCAS3, MT2A, AHNAK2, SUPT3H, HIVEP3, HSP90B1, SDCCAG8, ERC1, ANKRD28, NPAS2, ACTG1, ANXA2, HMGA1, KTN1,
BICD1, DPH6, PODXL, WDR27, ATF7IP, HSP90AA1, CALD1, CMSS1, RPL5, SIPA1L3, TTC28, SMURF2, GBE1, TTC17, PHF14, PRRC2C, ZBTB38, YBX3, PDGFC, RPL36, CAVIN1, TPI1, HDAC9, RPL13A, RPS3
